Organism: Mus musculus
Source: Enrichr library TF Perturbations Followed by Expression
Set type: genes differentially expressed after knockdown, knockout, mutation or overexpression of the named gene
Resource: http://www.ncbi.nlm.nih.gov/geo/

Up-regulated or higher (248):
Aacs, Aadat, Abcc2, Abcc3, Abcg2, Abhd3, Acbd5, Acox1, Acox2, Acsm1, Acsm5, Adh4, Adi1, Adipor2, Agmo, Agpat2, Akr1a1, Alas2, Alb, Aldh1a1, Aldh2, Aldh6a1, Amd1, Amfr, Aox1,
Ap3s1, Apoa4, Apoa5, Aqp8, Arg1, Arl6ip1, Arrdc3, Asgr1, Bcap31, Blvrb, Bnip3, C4bp, C8a, C8g, Calm1, Calr, Canx, Cat, Cct6a, Cd81, Cdc34, Cdo1, Cebpb, Cers2, Cfh,
Chp1, Clptm1l, Cnih1, Comt, Cope, Creg1, Creld1, Creld2, Csad, Scp2, Cyb5a, Cyb5b, Cyb5r3, Cyp27a1, Cyp7b1, Cyp8b1, Ddc, Derl2, Dio1, Crp, Dnajb11, Dnajb9, Dnajc3, Dstn, Dusp1,
Dusp6, Echs1, Edem1, Eef1a1, Eif1, Eif4a1, Eif4a2, Elovl3, Elovl6, Entpd5, Ephx1, Ero1b, Errfi1, F13b, F2r, Fabp5, Fasn, Fdx1, Fetub, Fth1, G0s2, G6pc1, Gamt, Gbe1, Gchfr,
Gclc, Gclm, Gdi2, Ghr, Gjb2, Glo1, Glrx5, Glul, Glyat, Gpx4, Grina, Gsta1, Gsta2, Gsta3, Gsta4, Gstm1, Gstm2, Gstm3, Gstm4, Gstp1, Hao1, Hebp1, Herpud1, Hexa, Higd1c,
Hmbs, Hsd17b2, Hsp90b1, Hspa5, Hspa8, Htatip2, Hyou1, Idh1, Idi1, Ifitm3, Insig1, Iscu, Itm2b, Ivd, Kdelr2, Khk, Krt18, Krt8, Kyat3, Lactb2, Lamp1, Ldhd, Lrg1, Lrrc58, Magt1,
Manf, Mcfd2, Mettl9, Mgst1, Mpc1, Mrfap1, Msmo1, Msra, Mst1, Mttp, Ndfip1, Nfe2l2, Nipsnap3b, Nme2, Nudt7, Oaz1, Id3, Orm1, Osgin1, Otc, P4hb, Park7, Pdia4, Perp, Pex2,
Pgrmc1, Pigr, Pnpla7, Ppib, Ppp1r3c, Prdx1, Prdx6, Prodh, Prpsap1, Psme1, Pygl, Rab1a, Rarres1, Reep6, Rgn, Rida, Zfp36, Rpl3, Rpl4, Rpl7, Rplp0, Rplp1, Rpn1, S100a10, Saa1,
Saa2, Saa4, Sdf2l1, Sec14l2, Sec24d, Selenbp1, Selenok, Sephs2, Serp1, Serpina12, Skp1, Slc22a1, Slc22a7, Slc25a1, Slc25a47, Slc27a2, Slc2a2, Slc33a1, Slc35b1, Slc37a4, Slc40a1, Smim14, Xdh, Sord, Spcs2, Spcs3,
Spint2, Ssr3, Suclg1, Syvn1, Taldo1, Me1, Tcp1, Tfpi2, Thrsp, Tkt, Tlcd2, Tmed2, Tmem50a, Tram1, Tsc22d1, Ttc39c, Tuba4a, Ubc, Ugdh, Ugt1a10, Ugt3a2, Upb1

Down-regulated or lower (233):
Foxq1, Il5, Uqcr11, Ass1, Bhmt, Apoh, Rpl36a, Abcd3, Fads1, Chka, Ftcd, Malat1, Ehhadh, Acsl5, Aadac, Cfi, Cbs, Plg, Naca, Sdc1, Apoc4, Actb, Apoa2, Etfa, Id2,
Cox7a2, Rpl9, Ech1, Apob, Gapdh, Rnf145, Pon1, C2, Fgl1, Por, Serpind1, Ndufs6, Lpl, Ero1a, Polr2k, Serpina6, Ifitm2, Cox4i1, Hamp, Lcat, Psmb7, Hspd1, C6, Agxt, Asl,
Tmem256, Retreg1, MT2A, Hacl1, Ptpmt1, Slc3a1, Atp5f1e, Fbp1, Gckr, Cyc1, Rps27l, Atp5f1b, Gnmt, Sc5d, Sult1a1, Chchd2, Cox6b1, Pah, Plin2, Ttpa, Hsd3b7, Hadh, Acadvl, Hmgcs2, Hspe1,
Ang, Fgg, Rplp2, Rps28, Mbl2, Cyp39a1, Pzp2, Pebp1, Lgals9, Phyh, Decr1, Hpd, Aldh9a1, Vamp8, Ctsb, Cps1, Rps26, Elovl2, Uox, Hp, Ndufa3, Rpl19, Ndufa7, Dhcr24, Gc,
Ndufa13, Ctsl, Apoe, Mpc2, Kxd1, H2bc4, F2, Apoa1, Actg1, SULT1D1P, Atp5mf, Gls2, Ndufv3, Ppa1, Rps15a, Pglyrp2, Fga, Hgfac, Ndufc1, B2m, Tmsb4x, Nckap1, Uqcrb, Fn1, Hal,
Sqstm1, Cela1, Aldob, Rpl41, Hsd17b13, Mat1a, Vtn, Rps2, Mpeg1, Rbp4, Ttc36, Apcs, Cox6c, Apom, Etfb, Clu, Atp5pd, Cox5b, Msrb1, Lpcat3, Hspa1b, Hhex, Rcl1, Ndufb7, Ahcy,
Cox5a, Agt, Tpt1, Sdc4, Crot, Nrn1, Rps21, Psap, Maob, Rpl11, Rps29, ADH1A, Rnf125, Itih4, Cp, Itih2, Fads2, Hsd11b1, Rpl38, Rpl35a, Abca3, Apoc2, F5, Apof, Igfbp1,
Ndufs5, Gadd45g, Tff3, Rpl36, Hrg, Ndufa1, Chchd10, Aldh1b1, Hsd17b6, Proc, Cyp7a1, Aass, Hadha, Itih3, Cth, Rbp1, C3, Ndufb9, Grn, Hpx, Dbi, Rnase4, Gjb1, Uqcrfs1, Nnmt,
Uqcrh, Fgb, Rpl39, Ddt, Sds, Cd74, Igfbp2, Retsat, Serpinf2, Gpx1, Rpl37a, Ndufa5, Ndufa2, Ndufb4, Pck1, Ahsg, Afm, Lap3, Gldc, Slc38a4, Phlda1, Egr1, Serping1, Ebp, Angptl3,
Psma5, Serf2, Suox, Got1, Kng1, Gabarapl1, Inmt, Apoc1

Gene set: NFE2L2 KO MOUSE GSE8969 CREEDSID GENE 2190
Study: GSE8969
